LJP006 SKBR3 24H-BI-2536-0.37
Homo sapiens, Enrichr library LINCS L1000 Chem Pert

Set type: genes differentially expressed after treatment with a drug or compound
Resource: https://clue.io/

Up-regulated or higher (56):
ME1, VIM, UBE2S, COL4A3, FKBP1B, NRG1, HLA-DQA1, ALOX15B, SLC35A3, RPS11, TIPARP, IFI27, IER5, NR4A2, TUBB6, TUFT1, ALDOC, CDH1, H2BC12, KLHDC2, FBP1, H1-2, CLGN, HHEX, NCAM1,
SECISBP2L, CIRBP, H2BC5, DPYSL2, CADM1, CDKN1A, GPRC5A, FGFR2, TSPAN12, FAR2, CTSC, SWAP70, SERPINE2, GSTP1, BNIP3L, H2BC12L, PRAME, STK17A, PCDH9, TDRD7, PRKAR2B, CORO1C, GLS, GJA1, PPP3CA,
CD9, OSBPL10, H2AC6, EEF1A2, H2BC7, JAG1

Down-regulated or lower (92):
- FKBP11 (FKBP prolyl isomerase 11)
- THBS2 (thrombospondin 2)
- POLE2 (DNA polymerase epsilon 2, accessory subunit)
- IGF1 (insulin like growth factor 1)
- IGFBP5 (insulin like growth factor binding protein 5)
- PLAAT4 (phospholipase A and acyltransferase 4)
- COL10A1 (collagen type X alpha 1 chain)
- GUCY1A1 (guanylate cyclase 1 soluble subunit alpha 1)
- COL5A1 (collagen type V alpha 1 chain)
- PCOLCE (procollagen C-endopeptidase enhancer)
- ICAM3 (intercellular adhesion molecule 3)
- KRT19 (keratin 19)
- COL15A1 (collagen type XV alpha 1 chain)
- HSPH1 (heat shock protein family H (Hsp110) member 1)
- SLC5A6 (solute carrier family 5 member 6)
- MGP (matrix Gla protein)
- LOX (lysyl oxidase)
- IFRD2 (interferon related developmental regulator 2)
- PRODH (proline dehydrogenase 1)
- PYCR1 (pyrroline-5-carboxylate reductase 1)
- PRR5 (proline rich 5)
- CHST15 (carbohydrate sulfotransferase 15)
- DUSP2 (dual specificity phosphatase 2)
- SLC19A1 (solute carrier family 19 member 1)
- FBLN1 (fibulin 1)
- CHRDL1 (chordin like 1)
- COL1A1 (collagen type I alpha 1 chain)
- COL8A2 (collagen type VIII alpha 2 chain)
- MMP9 (matrix metallopeptidase 9)
- SERPINF1 (serpin family F member 1)
- RAP1GAP (RAP1 GTPase activating protein)
- IGHM (immunoglobulin heavy constant mu)
- SLC16A3 (solute carrier family 16 member 3)
- SLC43A3 (solute carrier family 43 member 3)
- GBP2 (guanylate binding protein 2)
- TSPO (translocator protein)
- EFEMP1 (EGF-like fibulin extracellular matrix protein 1)
- SFRP4 (secreted frizzled related protein 4)
- GPX7 (glutathione peroxidase 7)
- IFITM3 (interferon induced transmembrane protein 3)
- MXRA5 (matrix remodeling associated 5)
- FMOD (fibromodulin)
- INHBA (inhibin subunit beta A)
- G0S2 (G0/G1 switch 2)
- ASPN (asporin)
- TNFAIP6 (TNF alpha induced protein 6)
- ZNF423 (zinc finger protein 423)
- POSTN (periostin)
- SRM (spermidine synthase)
- IFITM2 (interferon induced transmembrane protein 2)
- VCAN (versican)
- RBP4 (retinol binding protein 4)
- COMP (cartilage oligomeric matrix protein)
- TGFB3 (transforming growth factor beta 3)
- SPRY1 (sprouty RTK signaling antagonist 1)
- CD200 (CD200 molecule)
- PLAC8 (placenta associated 8)
- NIBAN1 (niban apoptosis regulator 1)
- MME (membrane metalloendopeptidase)
- NPM3 (nucleophosmin/nucleoplasmin 3)
- IGLJ3 (immunoglobulin lambda joining 3)
- SPDEF (SAM pointed domain containing ETS transcription factor)
- FAM30A (family with sequence similarity 30 member A)
- NREP (neuronal regeneration related protein)
- PTGES (prostaglandin E synthase)
- SPARCL1 (SPARC like 1)
- CXCL14 (C-X-C motif chemokine ligand 14)
- MFAP2 (microfibril associated protein 2)
- CRABP2 (cellular retinoic acid binding protein 2)
- EFHD1 (EF-hand domain family member D1)
- GNAI1 (G protein subunit alpha i1)
- THBS4 (thrombospondin 4)
- KRT18 (keratin 18)
- DCN (decorin)
- CILP (cartilage intermediate layer protein)
- FAP (fibroblast activation protein alpha)
- TM4SF1 (transmembrane 4 L six family member 1)
- CCL2 (C-C motif chemokine ligand 2)
- SLC1A3 (solute carrier family 1 member 3)
- C1S (complement C1s)
- SERPINA1 (serpin family A member 1)
- IGL (immunoglobulin lambda locus)
- CA12 (carbonic anhydrase 12)
- ACSL5 (acyl-CoA synthetase long chain family member 5)
- DENND2D (DENN domain containing 2D)
- XBP1 (X-box binding protein 1)
- SFN (stratifin)
- APP (amyloid beta precursor protein)
- PTGIS (prostaglandin I2 synthase)
- ITM2A (integral membrane protein 2A)
- IGKV4-1 (immunoglobulin kappa variable 4-1)
- S100A9 (S100 calcium binding protein A9)
